# BAY1125976_NCI-H1792

Organism: Homo sapiens
Source: Harmonizome dataset Tahoe Therapeutics Tahoe 100M Perturbation Atlas
Set type: drug perturbation
Association: gene-drug perturbation associations by differential expression of gene following drug perturbation
Measurement: gene expression by RNA-seq

BAY1125976 perturbation in NCI-H1792 cell line (Tahoe Therapeutics)

Increased expression (100):
AKAP12, VIM, FN1, ITPR1, CAMK1D, PLOD2, ABTB2, ITGA2, PITPNC1, ENO1, MYH9, STC1, ANGPTL4, SOD2, GAPDH, CD44, MACF1, GFPT2, ZSWIM6, PKM, HIVEP2, AADAC, MAGI2, AGAP1, LOX,
LDHA, EXT1, PPP1R15A, PARP14, SEPTIN9, NTN4, ASPH, B2M, NAP1L1, SDK1, CDH13, MYO10, ERRFI1, ECE1, MAP4K4, HSP90AA1, HIPK2, MT2A, TMSB4X, CA12, TIMP1, TFPI2, ABL2, NAV2, SQSTM1,
NFATC2, SIPA1L1, ALCAM, SAMD9, DST, KTN1, INTS6, BNIP3, OS9, PRSS23, HMGA2, PLIN2, EIF2AK2, EIF1, SP100, IFI6, FBN1, AHNAK, APLP2, RPL3, LHFPL2, ATP2B1, MTSS1, LAMC1, PMEPA1,
NPM1, TGFB1, FAM107B, NEDD4L, PDGFA, RPL4, MAML3, NHS, BNIP3L, PALM2AKAP2, PLEC, RPS6, IRAK2, LRRFIP1, SFTPA2, ATP2B4, ANKRD28, AKAP13, MAST4, SMAD3, RPS8, ANTXR2, BIRC3, EEF1A1, HSPA8

Decreased expression (100):
- NAMPT (nicotinamide phosphoribosyltransferase)
- OSMR (oncostatin M receptor)
- RBM39 (RNA binding motif protein 39)
- GPRC5A (G protein-coupled receptor class C group 5 member A)
- HIF1A (hypoxia inducible factor 1 subunit alpha)
- CD55 (CD55 molecule (Cromer blood group))
- GOLGA4 (golgin A4)
- NPC1 (NPC intracellular cholesterol transporter 1)
- RICTOR (RPTOR independent companion of MTOR complex 2)
- RUNX2 (RUNX family transcription factor 2)
- RBMS3 (RNA binding motif single stranded interacting protein 3)
- ZNF292 (zinc finger protein 292)
- KMT2C (lysine methyltransferase 2C)
- MON2 (MON2 regulator of endosome-to-Golgi trafficking)
- OGA (O-GlcNAcase)
- SPRED2 (sprouty related EVH1 domain containing 2)
- STRN3 (striatin 3)
- CSGALNACT1 (chondroitin sulfate N-acetylgalactosaminyltransferase 1)
- USP3 (ubiquitin specific peptidase 3)
- HSPA5 (heat shock protein family A (Hsp70) member 5)
- DLG1 (discs large MAGUK scaffold protein 1)
- CNOT2 (CCR4-NOT transcription complex subunit 2)
- FNDC3B (fibronectin type III domain containing 3B)
- PIK3C2A (phosphatidylinositol-4-phosphate 3-kinase catalytic subunit type 2 alpha)
- RBPJ (recombination signal binding protein for immunoglobulin kappa J region)
- GPC6 (glypican 6)
- PID1 (phosphotyrosine interaction domain containing 1)
- RB1CC1 (RB1 inducible coiled-coil 1)
- CD109 (CD109 molecule)
- BIRC6 (baculoviral IAP repeat containing 6)
- KLF7 (KLF transcription factor 7)
- SRP54 (signal recognition particle 54)
- COG5 (component of oligomeric golgi complex 5)
- ARF4 (ARF GTPase 4)
- PRELID2 (PRELI domain containing 2)
- NRP1 (neuropilin 1)
- IGFBP3 (insulin like growth factor binding protein 3)
- FTH1 (ferritin heavy chain 1)
- MRPS6 (mitochondrial ribosomal protein S6)
- UGCG (UDP-glucose ceramide glucosyltransferase)
- PTPRR (protein tyrosine phosphatase receptor type R)
- AP3S1 (adaptor related protein complex 3 subunit sigma 1)
- P4HB (prolyl 4-hydroxylase subunit beta)
- LMAN1 (lectin, mannose binding 1)
- NCOA7 (nuclear receptor coactivator 7)
- RNF145 (ring finger protein 145)
- TAS2R14 (taste 2 receptor member 14)
- KDM2A (lysine demethylase 2A)
- ESCO1 (establishment of sister chromatid cohesion N-acetyltransferase 1)
- PARP8 (poly(ADP-ribose) polymerase family member 8)
- ZMYND8 (zinc finger MYND-type containing 8)
- ADD3 (adducin 3)
- FBXL13 (F-box and leucine rich repeat protein 13)
- GCC2 (GRIP and coiled-coil domain containing 2)
- ITCH (itchy E3 ubiquitin protein ligase)
- NBAS (NBAS subunit of NRZ tethering complex)
- FAM13A (family with sequence similarity 13 member A)
- SBF2 (SET binding factor 2)
- MAP3K2 (mitogen-activated protein kinase kinase kinase 2)
- UBA6 (ubiquitin like modifier activating enzyme 6)
- AOPEP (aminopeptidase O (putative))
- BLZF1 (basic leucine zipper nuclear factor 1)
- WSB1 (WD repeat and SOCS box containing 1)
- ZFAND3 (zinc finger AN1-type containing 3)
- TRPC4AP (transient receptor potential cation channel subfamily C member 4 associated protein)
- THOC2 (THO complex subunit 2)
- MBD5 (methyl-CpG binding domain protein 5)
- ZEB2 (zinc finger E-box binding homeobox 2)
- PRKRIP1 (PRKR interacting protein 1)
- NPEPPS (aminopeptidase puromycin sensitive)
- LCORL (ligand dependent nuclear receptor corepressor like)
- PPP2R2A (protein phosphatase 2 regulatory subunit Balpha)
- PTPN12 (protein tyrosine phosphatase non-receptor type 12)
- KANSL1 (KAT8 regulatory NSL complex subunit 1)
- FOXO3 (forkhead box O3)
- CEP95 (centrosomal protein 95)
- NF1 (neurofibromin 1)
- MIS18BP1 (MIS18 binding protein 1)
- POM121 (POM121 transmembrane nucleoporin)
- LRRC49 (leucine rich repeat containing 49)
- DPYSL3 (dihydropyrimidinase like 3)
- POU2F1 (POU class 2 homeobox 1)
- ZFC3H1 (zinc finger C3H1-type containing)
- ZNRF1 (zinc and ring finger 1)
- VPS54 (VPS54 subunit of GARP complex)
- GARS1 (glycyl-tRNA synthetase 1)
- SETD5 (SET domain containing 5)
- ATP13A3 (ATPase 13A3)
- TAF1D (TATA-box binding protein associated factor, RNA polymerase I subunit D)
- MORF4L2 (mortality factor 4 like 2)
- ZCCHC7 (zinc finger CCHC-type containing 7)
- GNAS (GNAS complex locus)
- SS18 (SS18 subunit of BAF chromatin remodeling complex)
- AAK1 (AP2 associated kinase 1)
- CFDP1 (chromatin remodeling protein CFDP1)
- PTEN (phosphatase and tensin homolog)
- METTL15 (methyltransferase 15, mitochondrial 12S rRNA N4-cytidine)
- AP3B1 (adaptor related protein complex 3 subunit beta 1)
- RAP1B (RAP1B, member of RAS oncogene family)
- ETV6 (ETS variant transcription factor 6)
